Silenced gene: IL17RB
Species: Homo sapiens
Database: CM4AI KOLF21J CRISPRi Gene Perturbation Atlas, Harmonizome

Up-regulated genes (264):
AACS, ABCC3, ADH6, AKR7L, ALDH3B1, ALOX12B, ALPG, ANXA10, AOC1, AP1G1, AP1S3, APOB, APOBEC3H, APOL4, ARID4B, ART1, ASPHD2, ATP10B, ATP13A5, AZGP1, B3GNT3, BARX1, BET1L, BTC, C10orf90,
C11orf71, C19orf73, C1orf105, C1orf185, C1QL4, C2CD4B, C5AR2, CAPN3, CAPNS2, CARD9, CATSPERZ, CCDC190, CCL27, CCR3, CD300A, CD34, CD5, CDH5, CFB, CLEC19A, CLSPN, CNGB1, CNMD, COL6A3, COXFA4L2,
CPA6, CRYBB3, CRYGN, CSMD3, CSNK2A2IP, CSRP3, CX3CR1, CYP27B1, CYP3A43, CYP4A22, CYSLTR1, DAW1, DENND6B, DNAH8, DNAJC5G, DPM2, DYDC2, E2F4, EGFLAM, ENTPD2, ENTPD3, EOGT, EP300, EPCIP, ERAS,
ERICH3, F2, FAM43B, FGFR4, FKBP6, FLRT2, FRS2, GABRA4, GABRR1, GALE, GALNT5, GATA3, GC, GFM1, GGT5, GPR151, GPR27, GPR61, GPR75, GRAMD2A, GREP1, GRM3, GSC, H3C3, HARS1,
HEMGN, HES2, HIGD1C, HK1, HLA-DQA2, HMGCLL1, HPGDS, HYPK, IL16, IL17C, IL2RG, IL4R, IRX1, KCNA7, KCNJ5, KIAA1755, KLK4, KNSTRN, LBHD1, LDLRAD2, LIMK2, LIMS2, LKAAEAR1, LRRC14B, LRRC24,
LRRC36, LRRC73, MAEL, MAP3K14, MDM4, METTL27, MINDY4B, MMP28, MRLN, MROH5, MRPL17, MSMP, MYF5, MYOM2, NACA2, NANOS3, NAV1, NBPF12, NBPF19, NCOA7, NHLRC1, NIPSNAP3B, NLGN2, NLRX1, NOTCH2NLB,
NPY5R, NRXN2, NTN5, NUDT18, NUP62CL, OPRK1, OR13A1, OTX1, PABPN1, PAPOLB, PATE2, PATJ, PCDHAC1, PCDHB10, PCGF2, PDF, PER2, PIAS4, PIRT, PKIA, PLIN2, PLPP1, PNKP, PNLIPRP1, POGLUT2,
PRDM12, PROB1, PRPH, PRSS41, PSD4, PTBP3, PTGIR, PTPN22, PYDC5, RAB44, RASL10A, RFC1, RGMA, RHOT1, RHOXF2, RIC8B, RNF183, RNF220, RNF224, RP1, RPL3L, RRAD, RUFY1, S100A1, SACK1A,
SCML2, SCN11A, SELP, SERPINB4, SERTM2, SLC12A2, SLC13A4, SLC28A1, SLC39A12, SLX1A, SMPDL3A, SNTN, SOAT2, SPON2, SPPL2A, SPRR2A, SPTB, ST6GALNAC6, SUN3, SV2A, SYT5, TBC1D3I, TCF23, TDRD10, TDRD9,
TESMIN, TEX101, THTPA, TINCR, TLN1, TLR6, TM4SF20, TMEM116, TMEM217, TMEM235, TMEM275, TMIE, TMPRSS12, TNFRSF13B, TNFSF15, TPPP3, TRAF3IP3, TRPC4AP, TRPC7, TRPV2, TSGA13, TSLP, TSPAN1, TTLL9, TWIST1,
ULBP1, UPK3A, USP39, VN1R2, VPS35L, VWA3B, WIPI1, XAF1, XK, ZC2HC1B, ZNF185, ZNF23, ZNF593OS, ZNF814
